Organism: Homo sapiens
Source: Enrichr library LINCS L1000 Chem Pert
Set type: genes differentially expressed after treatment with a drug or compound
Resource: https://clue.io/

Up-regulated or higher (146):
ZDHHC11, ASAH1, MAP7, LAMP2, CCL18, EID1, MAGEA12, GPX3, EPCAM, CTSL, GPM6A, TRBC1, SSR4, LEF1, ADAMTS1, ST14, KCNMA1, GALNT7, TUSC3, VIM, NR3C1, ENPP2, PLCB4, CADM1, SLC39A8,
FOLH1, ATRAID, SKP1, GPNMB, EMP1, AQP3, SCARB2, TMEM109, IL1RN, ST7, LDHB, COL3A1, MAGT1, SFTPA2, PDE1A, CFH, GUSB, CHN2, ANK3, TKTL1, TIMP3, TFPI, TMED3, IGFBP3, GATAD1,
HLA-DQB1, SCP2, RBM3, NTS, ASAP2, RNF130, SDC2, APOD, HEXA, GM2A, MAGEA6, NEBL, GABARAPL1, MAN2A2, CRTAP, ALCAM, CP, COL1A2, PILRB, TSPAN3, MCUR1, FOSB, ST18, REEP5, ADRB2,
KCNS3, PTCH1, RPS5, PIGK, ATP2B1, ADH1B, ECM1, ALDH1A3, MACROH2A1, PRAME, ITM2A, ADD3, SNHG32, GALNT12, SH3YL1, SERPING1, LGMN, MAN2B1, CES1, ASPN, COL6A3, ITGB5, CEACAM6, TRAC, MET,
SNX10, WIF1, TMBIM6, MGP, PIGT, KCNJ15, GOLGA8H, CTSS, NIBAN1, PDIA5, GSTP1, APOE, SFTPB, OS9, UBL5, SPARC, ARHGAP6, GAA, SPINT2, PPP3CA, LDOC1, QSOX1, SERPINA1, FGF13, EIF2S3,
ELOB, TXNIP, CD3D, ACKR3, CPVL, COMP, IFITM1, PMS2P3, PROS1, THBD, TSPAN7, SCPEP1, SERPINF1, TGFA, SAP18, MAGEA3, F3, RAB25, IGFBP7, PDCD4, F2R

Down-regulated or lower (102):
- XBP1 (X-box binding protein 1)
- TIMM9 (translocase of inner mitochondrial membrane 9)
- AGPAT5 (1-acylglycerol-3-phosphate O-acyltransferase 5)
- TYMS (thymidylate synthetase)
- SLC16A3 (solute carrier family 16 member 3)
- PLIN2 (perilipin 2)
- FASN (fatty acid synthase)
- CLTC (clathrin heavy chain)
- CEMIP2 (cell migration inducing hyaluronidase 2)
- ANXA2 (annexin A2)
- ID2 (inhibitor of DNA binding 2)
- HSPA1A (heat shock protein family A (Hsp70) member 1A)
- DAG1 (dystroglycan 1)
- TFRC (transferrin receptor)
- MRPS30 (mitochondrial ribosomal protein S30)
- FASTKD5 (FASTK mitochondrial RNA regulator 5)
- CDC20 (cell division cycle 20)
- RALBP1 (ralA binding protein 1)
- CCNA2 (cyclin A2)
- NES (nestin)
- POLE2 (DNA polymerase epsilon 2, accessory subunit)
- CCT2 (chaperonin containing TCP1 subunit 2)
- PUF60 (poly(U) binding splicing factor 60)
- HSPH1 (heat shock protein family H (Hsp110) member 1)
- ATP1B1 (ATPase Na+/K+ transporting subunit beta 1)
- CDC42EP4 (CDC42 effector protein 4)
- CASP7 (caspase 7)
- TOP2A (DNA topoisomerase II alpha)
- HMOX1 (heme oxygenase 1)
- NFKBIA (NFKB inhibitor alpha)
- IER3 (immediate early response 3)
- DUSP6 (dual specificity phosphatase 6)
- IDI1 (isopentenyl-diphosphate delta isomerase 1)
- NUDT4 (nudix hydrolase 4)
- NUP62 (nucleoporin 62)
- ASS1 (argininosuccinate synthase 1)
- DDIT4 (DNA damage inducible transcript 4)
- RAE1 (ribonucleic acid export 1)
- ASCC3 (activating signal cointegrator 1 complex subunit 3)
- CD24 (CD24 molecule)
- UBE3C (ubiquitin protein ligase E3C)
- HMGCS1 (3-hydroxy-3-methylglutaryl-CoA synthase 1)
- HSPA5 (heat shock protein family A (Hsp70) member 5)
- GSPT2 (G1 to S phase transition 2)
- ERBB2 (erb-b2 receptor tyrosine kinase 2)
- GNAS (GNAS complex locus)
- TUBB2A (tubulin beta 2A class IIa)
- RNMT (RNA guanine-7 methyltransferase)
- TBP (TATA-box binding protein)
- CHORDC1 (cysteine and histidine rich domain containing 1)
- DNAJB1 (DnaJ heat shock protein family (Hsp40) member B1)
- IER2 (immediate early response 2)
- DLGAP5 (DLG associated protein 5)
- FCGBP (Fc gamma binding protein)
- PLK1 (polo like kinase 1)
- RRAS2 (RAS related 2)
- JMJD6 (jumonji domain containing 6, arginine demethylase and lysine hydroxylase)
- CEMIP (cell migration inducing hyaluronidase 1)
- NOP56 (NOP56 ribonucleoprotein)
- SLC38A2 (solute carrier family 38 member 2)
- CRYBG1 (crystallin beta-gamma domain containing 1)
- KRT23 (keratin 23)
- ADM (adrenomedullin)
- PCNA (proliferating cell nuclear antigen)
- CA2 (carbonic anhydrase 2)
- VCP (valosin containing protein)
- UQCRFS1 (ubiquinol-cytochrome c reductase, Rieske iron-sulfur polypeptide 1)
- DNAJA1 (DnaJ heat shock protein family (Hsp40) member A1)
- SPTAN1 (spectrin alpha, non-erythrocytic 1)
- ILK (integrin linked kinase)
- IGKV1-5 (immunoglobulin kappa variable 1-5)
- PLAC8 (placenta associated 8)
- MYBPC1 (myosin binding protein C1)
- CEBPG (CCAAT enhancer binding protein gamma)
- MYC (MYC proto-oncogene, bHLH transcription factor)
- TUBB4B (tubulin beta 4B class IVb)
- GLDC (glycine decarboxylase)
- PNP (purine nucleoside phosphorylase)
- AURKA (aurora kinase A)
- MARCKS (myristoylated alanine rich protein kinase C substrate)
- FABP5 (fatty acid binding protein 5)
- IGFBP4 (insulin like growth factor binding protein 4)
- LTF (lactotransferrin)
- RRAGA (Ras related GTP binding A)
- CEBPA (CCAAT enhancer binding protein alpha)
- H2AX (H2A.X variant histone)
- VAPA (VAMP associated protein A)
- NXN (nucleoredoxin)
- PSMD12 (proteasome 26S subunit, non-ATPase 12)
- POU2AF1 (POU class 2 homeobox associating factor 1)
- PBK (PDZ binding kinase)
- TXNRD1 (thioredoxin reductase 1)
- HSPA8 (heat shock protein family A (Hsp70) member 8)
- TXLNA (taxilin alpha)
- CD200 (CD200 molecule)
- DHRS2 (dehydrogenase/reductase 2)
- CCND2 (cyclin D2)
- SMAD1 (SMAD family member 1)
- TUBB3 (tubulin beta 3 class III)
- CDKN1A (cyclin dependent kinase inhibitor 1A)
- EMX2 (empty spiracles homeobox 2)
- MTCL1 (microtubule crosslinking factor 1)

Set: LJP006 HEPG2 24H-A443654-10
